MGS852 Murine age2wk skel muscle dyspedic RyR1 KO v WT E-MTAB-3608
Mus musculus, Enrichr library SysMyo Muscle Gene Sets

Study: E-MTAB-3608
Set type: genes differentially expressed in disease samples or models against controls
Resource: http://sys-myo.rhcloud.com/

Down-regulated or lower (169):
Itgb1bp2, Eif4ebp1, Pamr1, Hspb7, Tgfb1i1, Dpysl3, Ccdc6, Adamts8, Popdc1, Pxdc1, Tpm1, Dusp22, Tgm2, Dusp1, Acss2, Fhl1, Myl9, Gap43, Thbs4, Rusc2, Snai3, Egln1, Tagln2, Trim47, Rbm38,
Ccdc136, Ppargc1b, Cdc42ep2, Pfkp, Cnn1, Cd44, Galnt16, Rgs5, Fndc1, Igfbp6, Hcfc1r1, Apobec2, Gm13889, Smtnl1, Zyx, Ppp1r1a, Tppp3, Dnajb4, Ptgfrn, Csrp2, Tmem184b, Spsb4, Lmcd1, Spink2, Bhlhe40,
Medag, Synm, Popdc2, Creb5, Stard4, Slc16a3, Mbnl2, C77370, Angptl1, Fam124a, Lrrc2, Filip1l, Scn3b, Ank3, Anxa3, Heg1, Tppp, Tspan2, Ufsp1, Crip1, Dhx32, 5033430I15Rik, Tm7sf2, Myl2, Pemt,
Dpt, Adgre5, Stmn4, Fam167a, Dusp10, Yipf7, Tnfaip1, Igsf1, Thbs3, Ackr3, Mustn1, Kbtbd13, Trim16, Bbln, Etv4, Cyp51, Ache, 1700018A14Rik, S100a10, Jak1, Dnaja4, Rhoq, A930003A15Rik, Itpripl2, Krt8,
Mlf1, Acot9, Tspan13, Dusp26, Adprhl1, Msmo1, Pabir2, Ttc7, Fbn1, Mylk2, Cnn2, Apln, Tmem72, Trib1, Plcd4, Mtfp1, Mfap5, Tnxb, Dusp8, P2rx6, Larp1b, Slmap, Gng11, Enkur, Herc3,
Pdlim7, Ppp1r27, Iqsec3, Capn2, Wnk2, Aig1, Slc7a4, Abracl, Wdr1, Emilin2, Ier3, Tpi1, Coch, Naaa, Cd93, Dusp16, Prepl, Mob3a, Rasl10a, Cd34, Ccn3, Klf4, Ddo, Cast, Cdc14b,
Sema3c, Prkar2a, Gimap4, Perm1, Pcdh20, Fn1, Hspb6, Pdlim1, Rasgrp3, Dst, Tpm3, Sh3bgr, Ildr2, Atp1b1, Ergic1, Eeig2, Fos, Ccdc69, Nrap
